A549 BMS-265246 1ΜM 24H
Homo sapiens, Enrichr library Sciplex Drug Perturbation Signatures 2025

Set type: genes differentially expressed after treatment with a drug or compound
Resource: https://jaspar.elixir.no/

Up-regulated or higher (499):
ABCC1, ABTB3, ACACA, ACOT11, ACSL3, ACTN4, ACVR1, ADAM10, ADAM9, ADCY9, ADNP, AFG2A, AHCYL2, AHNAK2, AHSA1, AKAP6, AKAP9, AKR1C1, AKT3, ALCAM, ALDH18A1, ALDH1A1, ALDH2, ALDH3A2, ALG8,
ANAPC1, ANAPC16, ANLN, AP1G1, APLP2, APPL2, AREG, ARHGAP11B, ARHGAP18, ARHGAP5, ARMC9, ARPC2, ASAP1, ASF1B, ASPM, ASTN2, ATAD2, ATM, ATP11C, ATP1B1, ATRX, ATXN10, B4GALT4, B4GALT5, BAZ1A,
BCCIP, BCL2L1, BMP2K, BRD10, BRF1, BRIP1, CACUL1, CALM1, CALM2, CALR, CAMK2D, CASP2, CCND3, CCT6A, CD44, CD70, CD81, CDC42BPA, CDHR3, CEACAM6, CENPF, CENPP, CEP170, CFAP44, CHCHD3,
CHD7, CHD8, CHKA, CLSTN1, CMIP, CMSS1, CNNM1, CNNM2, CNTN1, COL18A1, COPB1, COX6C, CPNE4, CST3, CTSB, CTSS, CUEDC1, CYP1B1, CYRIB, CYTH1, DCBLD1, DCBLD2, DCLK2, DHDDS, DHX9,
DICER1, DIS3L, DPYSL2, DROSHA, DTNB, DYNC2H1, E2F3, ECT2, EEIG1, EGFR, EGLN1, EHBP1, EIF5AL1, ELOVL5, ELOVL6, ENO1, ENOSF1, ENOX2, EPB41L1, EPB41L4A, EPS8, ERC1, ERC2, ETS2, EVA1C,
EVI5, EXOC4, EXOC6B, EYA4, EZH2, FAM168A, FBXO21, FDPS, FGFR1, FILIP1, FLII, FLNA, FMNL2, FN1, FOXRED2, GALNT14, GALNT18, GARRE1, GCNT2, GCNT3, GEMIN5, GFOD1, GGA2, GGCX, GLIS3,
GLS2, GMCL1, GNA12, GNAQ, GNE, GOLGB1, GOPC, GPATCH2L, GPATCH4, GPBP1, GPC6, GPD2, GRIN2B, GSPT1, GSTCD, GSTP1, GULP1, GYS1, HELZ, HIF1A, HMGCS1, HMMR, HNF1A, HNRNPK, HOMER2,
HSD17B12, HSP90AA1, HSPA4, HSPH1, HUWE1, ICE2, ICMT, ID1, IFT88, IGFBP4, ILF3, IMMP2L, INTS2, IPO4, IPO5, IPO9, IQCB1, IQGAP2, IRAK1, ITGA2, ITGA3, ITGB1, ITM2B, ITSN2, JARID2,
JOSD1, JTB, KCTD1, KDELR1, KDM1A, KDM4C, KIAA1958, KIF20B, KIF3C, KIRREL3, KMT2A, KNTC1, KRT18, KRT19, KRT7, KRT8, LBR, LCLAT1, LDLRAD4, LGALS3BP, LHFPL2, LMBR1, LPCAT2, LPGAT1, LPP,
LRIF1, LYN, MALT1, MAML2, MAML3, MAP1B, MAP2K4, MAP3K5, MAP7, MAPKAP1, MATN2, MBTD1, METAP2, METTL15, MGAT5, MGST1, MIPOL1, MKI67, MORC4, MPP3, MPRIP, MRNIP, MRPL19, MRPS27, MSH3,
MSI2, MTF2, MTREX, MUSK, MYBL2, MYO10, MYO9B, MYOF, NAA35, NACA, NAV3, NCAPG2, NDC80, NDUFS4, NEDD4, NEDD9, NEIL3, NEMF, NEO1, NFAT5, NFATC3, NFE2L2, NFIA, NINL, NOP14,
NOTCH3, NRCAM, NRP2, NSMCE4A, NT5DC2, NT5DC3, NUP205, NUP58, OSBPL10, OSBPL3, OSMR, PA2G4, PAICS, PALS2, PAQR5, PARD3, PARK7, PARP4, PAWR, PCM1, PCYOX1, PDCD6IP, PDE4D, PDE6D, PDHX,
PDIA3, PDIA6, PGRMC2, PHIP, PIK3C2A, PKM, PKP4, PLCE1, PLOD2, PLSCR1, PLXND1, PMEPA1, POLDIP2, POLK, POLR1B, PPIB, PPIG, PPM1H, PPME1, PPP3CA, PRAG1, PRDX5, PRKCA, PRKDC, PRMT7,
PROC, PRPF40A, PRR11, PRR14L, PRRC2C, PSMD11, PSPH, PTBP3, PTMS, PTPRG, PTPRM, PTRH2, PUM1, PUM2, PUS7, PYGB, RABL6, RARS2, RASSF8, RB1CC1, RBM41, RBMS1, RICTOR, RILPL1, RNF19A,
RNF213, RNF217, RNF43, RNPS1, RORA, RPL13A, RPL31, RPL39, RPLP0, RPLP1, RPLP2, RPS15, RPS16, RPS2, RPS3, RPS6, RRBP1, RSF1, RSL1D1, RSPO3, RTN3, RTN4RL2, RYK, S100A6, SACS,
SCCPDH, SCD, SCFD2, SDHA, SEC16A, SEPTIN9, SERINC5, SERPINE2, SETD2, SETX, SF3B2, SFI1, SH3KBP1, SIL1, SLC27A4, SLC2A13, SLC2A6, SLC35B4, SLC35D1, SLC35D4, SLC35F3, SLC39A11, SLC39A6, SLC5A6, SMAD6,
SMC3, SMC6, SMG7, SMYD3, SNRPB, SOCS4, SOCS5, SOCS6, SPTBN1, SQLE, SRGAP2B, SRPK1, SRRM2, SSR4, ST7L, STAU2, SWAP70, SYNE2, SYT1, TACC1, TANGO6, TAOK3, TASOR2, TASP1, TAX1BP1,
TBC1D4, TBC1D5, TBK1, TCTN1, TEAD1, TECPR2, TFDP2, TFPI2, TGFBR1, TGFBRAP1, THOC2, THSD7A, TK1, TM4SF18, TM7SF3, TMBIM6, TNFSF15, TNS3, TNS4, TOB1, TOP2A, TOPBP1, TP63, TPD52L1, TPT1,
TRAM1, TRAPPC9, TRERF1, TRIP11, TRIP12, TRMT112, TSKU, TSPAN15, TSR1, TTF1, TTF2, UBAC2, UBASH3B, UBB, UBR4, UIMC1, UNC93B1, URGCP, URI1, USP39, USP7, UTP20, VARS1, VCAN, VCL,
VDAC1, VIRMA, VPS13C, VTI1A, WAC, WASF1, WDR27, WIPF2, WNT7B, WWC1, WWTR1, XPO6, XPR1, XRCC5, YME1L1, ZBTB38, ZCCHC7, ZEB1, ZFP36L1, ZMYND8, ZNF195, ZNF480, ZNHIT6, ZRANB1

Down-regulated or lower (500):
AAGAB AATF ABCC3 ABHD12 ABHD18 ABHD2 ABI2 ABL1 ABR ACAP2 ACLY ADGRG6 AGFG1 AGR2 AHCYL1 AK3 AKAP12 AKAP13 AKR1B10 ALDH3A1 ANAPC5 ANK3 ANKRD44 ANO10 ANXA7
AP2B1 ARF4 ARHGAP24 ARHGAP26 ARHGEF2 ARHGEF28 ARHGEF3 ARID1B ARIH1 ARSD ASH1L ASPH ASXL1 ATL2 ATP11B ATP2A2 ATP8B1 ATP9A ATXN1 ATXN2 ATXN7L1 AUTS2 AVL9 AXL B4GALT1
BAIAP2L1 BASP1 BCAS3 BCAT2 BICC1 BIRC6 BLVRB BMPR1B BPTF BRAF BTBD7 C5 CA12 CACNA1D CADM2 CALU CAMKMT CAVIN1 CCNT1 CCNYL1 CD2AP CDC42SE2 CDK12 CDKL5 CENPB
CEP350 CFDP1 CFH CHD1L CHD4 CKAP5 CLASP1 CLASRP CLIP1 CNOT4 CPEB3 CPLX2 CREB3L2 CREM CRIM1 CRTC3 CSGALNACT1 CTBP2 CTSD CUX1 CYB5B CYP20A1 CYP24A1 DAPK1 DCTN4
DDX27 DDX6 DENND4C DENND5B DLGAP3 DOCK5 DPP8 DUSP16 DYNC1H1 ECPAS EEF2K EFCAB14 EIF4A1 ELF2 ELL2 EML4 EMP2 ENSA EPB41L5 ERP29 ERRFI1 ESYT2 EXT1 EZR FAF1
FAM107B FAM13B FAM161A FAM222B FBXL2 FBXO17 FCHSD2 FGA FGG FGL1 FIGN FNDC3B FOSL1 FOXK1 FTL FZR1 GABPB1 GALNT15 GAPDH GBE1 GFM1 GFPT1 GGNBP2 GOLPH3 GOSR1
GPATCH8 GPCPD1 GPRC5A GPRIN3 GRAMD1A GRAMD1B GRB14 GSR GTF2IRD1 HDGF HDLBP HEATR1 HECTD1 HECTD4 HERC4 HKDC1 HNRNPC HNRNPR HNRNPU HNRNPUL1 HP1BP3 HSPA5 IDE IGF2BP3 IGFBP3
IGSF1 IKBKB IL6ST ILRUN INTS6 IQCJ-SCHIP1 IQGAP1 IRS2 ITFG1 ITSN1 IWS1 JAK1 JPT1 KAT6B KCNT2 KIF13A KLF6 KLHL22 KMT2E KMT5B KPNA4 KYNU LAMA5 LAMB1 LANCL1
LARP4B LGR4 LIMCH1 LIN28B LINGO2 LITAF LMAN1 LMNA LONP2 LRBA LRCH3 LRP10 LRP12 MACROD2 MAN2A1 MAN2C1 MAP3K14 MAP3K20 MAP4 MAP4K4 MAPK1IP1L MAPK8IP3 MCU MDM2 MED13
MED13L MEF2A MIA3 MINDY2 MKLN1 MORF4L1 MORF4L2 MRPS34 MRTFB MTDH MTMR12 MTMR3 MTUS1 MUC5AC MUC5B MVP MYO1B MYO1E MYO5C MYO9A MZF1 NBDY NCOA3 NCOA7 NETO2
NF1 NHSL3 NLGN4Y NMT1 NOSTRIN NPAS2 NQO1 NR1D2 NR3C1 NR4A1 NR4A2 NR5A2 NRAS NRP1 NTN4 NUCB1 NUCKS1 NUFIP2 NUMB NUP153 NUP214 OPTN P3H4 PACS1 PAN3
PAPSS2 PARP6 PCED1B PCNA PCSK6 PDE10A PDE7A PDE8A PDIA4 PDIA5 PDK4 PDS5A PDXDC1 PER2 PHACTR2 PHACTR4 PHKB PI4KA PICALM PIGL PIKFYVE PIP5K1A PITPNA PLAUR PLCB1
PLEC PLEKHA6 PLEKHH2 PMS1 PMVK PON2 POU2F1 PPP3CC PREPL PRKACB PRKCE PRKCSH PRMT3 PRPF3 PRPF8 PRRC2B PSD3 PSME4 PSPC1 PTAR1 PTEN PTGR1 PTK2 RAB10 RAB1A
RAB2A RAB3GAP2 RAB6A RABEP1 RALGAPA1 RALGAPA2 RALY RAP1B RAP1GAP2 RARS1 RASSF3 RBM39 RBMX RCOR1 RHOBTB1 RHPN2 RIN2 RIOK3 RNF115 RNF130 ROCK2 RPL15 RPL28 RPS11 RPS14
RPS17 RPS6KA3 RPS6KB1 RUSC2 SAMD4B SBF2 SBNO1 SCN9A SCRN1 SEC11A SEC23IP SEC24A SEC24D SEC31A SEMA3C SEPTIN6 SERPINE1 SETD5 SETDB1 SF3B3 SFTPA2 SH3RF1 SHANK2 SHLD2 SHTN1
SINHCAF SIRT1 SLC12A2 SLC22A3 SLC25A2 SLC25A43 SLC2A3 SLC33A1 SLC7A11 SLC7A5 SLTM SMIM44 SMURF1 SMURF2 SNTB1 SNX5 SPAG9 SPIRE1 SPPL2A SPPL3 SPRED2 SQSTM1 SRBD1 SRGAP1 SSH2
ST3GAL2 ST6GAL2 STAT3 STAU1 STIL STRN3 STYXL1 SUCLG2 SUPT6H SUZ12 SVIL SYAP1 SYNE1 TACC2 TAF1 TAGLN2 TANC1 TANC2 TBC1D22A TBL1X TCEA1 TCF7L2 TENT2 TESC TFG
TFPI TGIF1 THRAP3 THRB THSD4 TJP1 TLK1 TM4SF1 TM9SF3 TMCC1 TMED10 TMEM117 TMEM120B TMEM87A TMOD3 TNKS TNRC6A TOP1 TPD52 TPI1 TPM1 TPM3 TPM4 TRA2A TRIM33
TRIO TRPC4AP TTC19 TTC28 TTC7A TXN2 TXNRD1 UBAP1 UBE2B UBE2D2 UBE2H UBE2K UBE3A UBL4A UBTD2 UEVLD ULK1 UNC13B UNC5D UNK USP32 USP34 USP47 VAMP2 VDAC2
VIM VKORC1L1 VPS13B VSIG10 WDPCP WDR33 WIPF1 WWP1 XIAP XRCC6 YAP1 YEATS2 YWHAE YWHAG YWHAZ ZBTB20 ZFAND3 ZMYM2 ZNF236 ZNF33A ZNF367 ZNF609 ZNF638 ZSWIM5 ZSWIM6
